Set: LJP006 MDAMB231 3H-radicicol-3.33
Species: Homo sapiens
Database: Enrichr library LINCS L1000 Chem Pert
Set type: genes differentially expressed after treatment with a drug or compound
Resource: https://clue.io/

Up-regulated or higher (47):
- NEAT1 (nuclear paraspeckle assembly transcript 1)
- MTSS1 (MTSS I-BAR domain containing 1)
- DHRS2 (dehydrogenase/reductase 2)
- IGLV3-19 (immunoglobulin lambda variable 3-19)
- IGLV2-23 (immunoglobulin lambda variable 2-23)
- IGLJ3 (immunoglobulin lambda joining 3)
- IGL (immunoglobulin lambda locus)
- GUSBP11 (GUSB pseudogene 11)
- NRCAM (neuronal cell adhesion molecule)
- AKR1C3 (aldo-keto reductase family 1 member C3)
- RGS2 (regulator of G protein signaling 2)
- SEL1L (SEL1L adaptor subunit of SYVN1 ubiquitin ligase)
- HSPH1 (heat shock protein family H (Hsp110) member 1)
- HLA-DQB1 (major histocompatibility complex, class II, DQ beta 1)
- HSPA8 (heat shock protein family A (Hsp70) member 8)
- PBX3 (PBX homeobox 3)
- FGFR2 (fibroblast growth factor receptor 2)
- HPGD (15-hydroxyprostaglandin dehydrogenase)
- IGLL3P (immunoglobulin lambda like polypeptide 3, pseudogene)
- VCAM1 (vascular cell adhesion molecule 1)
- HLA-DPA1 (major histocompatibility complex, class II, DP alpha 1)
- TWIST1 (twist family bHLH transcription factor 1)
- JCHAIN (joining chain of multimeric IgA and IgM)
- XIST (X inactive specific transcript)
- IGKV4-1 (immunoglobulin kappa variable 4-1)
- IGKV1-5 (immunoglobulin kappa variable 1-5)
- SERPINH1 (serpin family H member 1)
- CHMP6 (charged multivesicular body protein 6)
- HOXB6 (homeobox B6)
- STMN2 (stathmin 2)
- IGKV3-20 (immunoglobulin kappa variable 3-20)
- HSPA6 (heat shock protein family A (Hsp70) member 6)
- MTUS1 (microtubule associated scaffold protein 1)
- TBX3 (T-box transcription factor 3)
- DNAJB1 (DnaJ heat shock protein family (Hsp40) member B1)
- IGHD (immunoglobulin heavy constant delta)
- BAG3 (BAG cochaperone 3)
- IGHM (immunoglobulin heavy constant mu)
- HSPA1A (heat shock protein family A (Hsp70) member 1A)
- QPRT (quinolinate phosphoribosyltransferase)
- GATA3 (GATA binding protein 3)
- HLA-DQA1 (major histocompatibility complex, class II, DQ alpha 1)
- CRABP1 (cellular retinoic acid binding protein 1)
- HMOX1 (heme oxygenase 1)
- HSPA13 (heat shock protein family A (Hsp70) member 13)
- IGKC (immunoglobulin kappa constant)
- HERPUD1 (homocysteine inducible ER protein with ubiquitin like domain 1)

Down-regulated or lower (36):
- ALDH1A3 (aldehyde dehydrogenase 1 family member A3)
- CD1E (CD1e molecule)
- CDKN1C (cyclin dependent kinase inhibitor 1C)
- CEBPA (CCAAT enhancer binding protein alpha)
- CP (ceruloplasmin)
- DDX3Y (DEAD-box helicase 3 Y-linked)
- E2F2 (E2F transcription factor 2)
- F3 (coagulation factor III, tissue factor)
- FABP4 (fatty acid binding protein 4)
- FABP5 (fatty acid binding protein 5)
- FAS (Fas cell surface death receptor)
- GALNT3 (polypeptide N-acetylgalactosaminyltransferase 3)
- HES1 (hes family bHLH transcription factor 1)
- HMGA2 (high mobility group AT-hook 2)
- HS3ST1 (heparan sulfate-glucosamine 3-sulfotransferase 1)
- ID1 (inhibitor of DNA binding 1)
- IER3 (immediate early response 3)
- ITGA6 (integrin subunit alpha 6)
- KLF10 (KLF transcription factor 10)
- LCN2 (lipocalin 2)
- LTF (lactotransferrin)
- MAGEA3 (MAGE family member A3)
- MAGEA6 (MAGE family member A6)
- MAP7 (microtubule associated protein 7)
- MARCKSL1 (MARCKS like 1)
- MET (MET proto-oncogene, receptor tyrosine kinase)
- NOTCH2 (notch receptor 2)
- SCGB2A1 (secretoglobin family 2A member 1)
- SCGB2A2 (secretoglobin family 2A member 2)
- SIRT3 (sirtuin 3)
- SLC1A1 (solute carrier family 1 member 1)
- SLC1A4 (solute carrier family 1 member 4)
- TIPARP (TCDD inducible poly(ADP-ribose) polymerase)
- VGLL4 (vestigial like family member 4)
- WEE1 (WEE1 G2 checkpoint kinase)
- ZBTB18 (zinc finger and BTB domain containing 18)
